Compound: atropine oxide
Species: Homo sapiens
Database: DSigDB
Evidence: expression signature from Connectivity Map microarrays

Up in HL60 cells (6):
- SEC24D (SEC24 homolog D, COPII component)
- ANAPC10 (anaphase promoting complex subunit 10)
- FLI1 (Fli-1 proto-oncogene, ETS transcription factor)
- TXN (thioredoxin)
- RAP2C (RAP2C, member of RAS oncogene family)
- PAPOLA (poly(A) polymerase alpha)
